# BRD-K32071534

Organism: Homo sapiens
Source: Harmonizome dataset LINCS L1000 CMAP Chemical Perturbation Consensus Signatures
Set type: small molecule perturbation
Association: gene-small molecule associations by differential expression of gene following small molecule perturbation
Measurement: gene expression by L1000 assay

Increased expression (192):
ARHGAP1, PAAF1, SMARCAL1, ZEB2, TECPR2, CSTPP1, MAN2B2, CDH6, KAT7, BABAM2, CCN3, TRMT1L, COX15, FLOT1, PKP4, UCP2, XYLT2, SLC48A1, ADD1, MSRB2, RABGGTA, PSG1, ALG8, GUCY1A2, GZMB,
GOLGA1, P2RY6, ZC3H4, PLCB4, GRM8, MYCL, LXN, CDC16, MYL5, TTC27, TGM2, AP1M2, ACOX3, PSMB9, ABCC4, TRAPPC12, PDE4A, MBOAT2, LARS2, DHX57, C3, CD74, ZMYM3, IDO1, TENM4,
CX3CR1, WFDC2, TBC1D5, NXPE3, ORAI3, NBAS, GZMH, TESMIN, SLCO2A1, ZIC4, MAP2K5, PDZRN4, THADA, SLC44A4, NLRX1, TAX1BP3, SLC24A1, PAOX, ARL2, VAV3, KCNK15, THSD4, VPS35L, PEX14, NME5,
LRRK1, BRD3, CILP, FBXW4, OGFOD3, PIK3CB, BICC1, NSD2, TLR3, CRTC3, KRT18, ARFGAP2, RTP4, FASLG, TSR2, H2BC12, KRT6A, PPM1H, SSH3, LRRC32, NSD1, ZNF174, PIK3CD, IL15RA, KBTBD4,
GIMAP4, MMP7, GZMA, NINJ2, P4HTM, DNAJC13, SMUG1, EGFL6, TRIM29, KCNJ15, TM9SF4, DROSHA, SMARCA4, ZNF236, PFKM, SERPINB1, PPP3CC, SERPINB6, GNAL, TRIM8, COPZ1, JCHAIN, INTS9, LUZP1, TMLHE,
UPK1A, CCDC25, SKIC2, PPL, AGO1, OR7C1, OGFRL1, POLA1, HDAC6, LRRC17, FBLN1, SEMA3F, MDC1, NIBAN1, MYOF, DGLUCY, CSF2RB, RNLS, ZFP64, NEO1, MEFV, XRCC1, SLAMF8, PLEKHA5, RARRES2,
DIPK1A, ALDH3A2, PRSS23, TNF, CPQ, ZNF257, TMEM109, RMND5B, SORD, BANK1, VPS37C, NUDCD3, SUOX, EVC, KEAP1, PTCD1, PIP4K2A, CELF2, ERAP1, MYLK, HERC3, STATH, GTF2IRD1, UBA7, CHD3,
CLDN10, SCRN1, GRSF1, WIPF1, OLFML1, KCTD14, CTBP1, DPH2, PSTPIP2, ARHGAP15, HLA-A, CYTIP, EGOT, ATIC, KCNC2, ARMH3, SIX1

Decreased expression (120):
PEPD, CEBPA, CBX4, ADAM15, TRAF4, HAPLN1, NXPH4, DLST, PIP5K1A, ULBP2, BET1L, SMOX, ITGA10, TM4SF4, ZNF778, MAGOH, TFF2, IL1R2, PCDH9, CLDN18, CAV2, CCNC, ALAS1, RABGGTB, ILKAP,
GRK2, PPP2R5B, PHEX, ADK, ZFP36, CEBPG, PLK3, SS18L1, ARRB2, TAGLN2, CAPZA2, ISG20L2, PNP, SLC6A15, CNIH4, CLDN14, LSM14B, KCNK1, GAP43, GRIN2C, MCL1, ABHD3, ATP6V0B, RIOX2, MAD2L1BP,
GUK1, GCGR, MPC1, FKBP14, EPHB4, CYP4F2, TFRC, BZW2, LY6H, OSBPL2, PFKFB4, DDT, PELI1, CHCHD2, NRBF2, LGALSL, CGGBP1, INSIG2, CABIN1, ZNF654, NBEAL2, C2orf72, WLS, MAPKAPK5-AS1, CRYBA4,
EPS8L3, UTP6, FGB, TMSB15A, TOM1L2, TRIM9, SEC23IP, FUBP1, ZNF343, EFNA3, DNTT, RAD9A, NUP58, NTSR1, MDH1, AGGF1, CSGALNACT2, SELENOF, TM4SF5, ANG, EMILIN1, CCDC177, ATP6V0C, RLBP1, PRSS3,
ROPN1B, GRIA1, SLC25A5, DDX51, APOE, GRAMD1B, KCTD5, MUC6, CCK, SNX11, DSTN, SERINC1, SEC24D, MPC2, RSL24D1, RAB5C, SNCB, SPINK2, RGS6, DUSP9
